Organism: Homo sapiens
Source: Harmonizome dataset NIBR DRUG-seq U2OS MoA Box Gene Expression Profiles
Set type: drug perturbation
Association: gene-drug perturbation associations by differential expression of gene following drug perturbation
Measurement: gene expression by RNA-seq

Increased expression (1):
- RPL23 (ribosomal protein L23)

Decreased expression (3):
RUFY1, SYNGR3, SMYD2

Set: CB-49-OG36_0.01uM
Dose=0.01uM, N-((1S)-2-Amino-1-(2,4-dichlorobenzyl)ethyl)-5-(2-(methylamino)pyrimidin-4-YL)thiophene-2-carboxamide, PKA and AKT (a.k.a. PKB) targeting AKT1 (Novartis, 16043304)
Link: https://pubchem.ncbi.nlm.nih.gov/compound/16043304
